Set: CPC019 PC3 6H-BRD-K61105081-10.0
Species: Homo sapiens
Database: Enrichr library LINCS L1000 Chem Pert
Set type: genes differentially expressed after treatment with a drug or compound
Resource: https://clue.io/

Up-regulated or higher (31):
- AHCYL2 (adenosylhomocysteinase like 2)
- ALDH3B1 (aldehyde dehydrogenase 3 family member B1)
- ARFRP1 (ARF related protein 1)
- ASIC2 (acid sensing ion channel subunit 2)
- ASMTL (acetylserotonin O-methyltransferase like)
- ATF1 (activating transcription factor 1)
- BBIP1 (BBSome interacting protein 1)
- CA4 (carbonic anhydrase 4)
- CACFD1 (calcium channel flower domain containing 1)
- CCL5 (C-C motif chemokine ligand 5)
- CCR9 (C-C motif chemokine receptor 9)
- CD33 (CD33 molecule)
- CES2 (carboxylesterase 2)
- CHCHD7 (coiled-coil-helix-coiled-coil-helix domain containing 7)
- CHM (CHM Rab escort protein)
- CRTC3 (CREB regulated transcription coactivator 3)
- DSP (desmoplakin)
- EHMT1 (euchromatic histone lysine methyltransferase 1)
- EIF1AX (eukaryotic translation initiation factor 1A X-linked)
- EIF2B3 (eukaryotic translation initiation factor 2B subunit gamma)
- F11R (F11 receptor)
- FUBP1 (far upstream element binding protein 1)
- HNRNPH3 (heterogeneous nuclear ribonucleoprotein H3)
- LOX (lysyl oxidase)
- LRPAP1 (LDL receptor related protein associated protein 1)
- MCM3 (minichromosome maintenance complex component 3)
- NNT (nicotinamide nucleotide transhydrogenase)
- NOS3 (nitric oxide synthase 3)
- ODAD2 (outer dynein arm docking complex subunit 2)
- PTK2B (protein tyrosine kinase 2 beta)
- ZNF451 (zinc finger protein 451)

Down-regulated or lower (8):
P4HA2, MPP3, ISL1, DR1, BAG3, ZC2HC1C, DENND5B, RAB11B
